# CPC004 VCAP 24H-mitomycin c-10.0

Organism: Homo sapiens
Source: Enrichr library LINCS L1000 Chem Pert
Set type: genes differentially expressed after treatment with a drug or compound
Resource: https://clue.io/

Up-regulated or higher (116):
GHR TMEM97 CCNA2 CEP76 ANP32A SND1-IT1 HNRNPA3 IGFBP1 CNPPD1 XBP1 FAM131B LPCAT4 LOXL1 RNMT PMM2 SPACA9 TSC22D3 ATP2B2 VWA7 DOCK6 ADAMTS8 EPRS1 STAC CALCRL CLEC4A
DPM2 APLNR CDC5L ENTPD4 HIF1A ARMC6 CAMK2B EIF3B BTD DXO DYNLL1 LINC00472 LIMS1 APOE PDIA6 GNAS ADCYAP1 CCND3 PLPBP AURKA DDX31 FOXN1 CDKN2A OXSM NR3C1
LLPH TPI1 CNOT1 CLDND1 AP2B1 NOP14-AS1 BCL2L13 RABL6 AK1 ARL2BP ATXN2L HTR5A CCKAR CARD8 CILP FOXC2 HCCS KRR1 SLC14A2 DPYSL4 GADD45A HEXB CEACAM5 UBQLN2 IGFBP2
CFH CA5BP1 IL6ST EDEM3 KAZN BEX4 ATF2 ERG MTMR7 MRPS16 DSTNP2 PAX8 ANKMY1 CLEC11A ACAT2 PKP3 TOP2A A4GALT EXT1 LYRM1 CMAS CHMP6 NTRK2 GSTA3 ITGB1BP1
ZWILCH DNMT3L AKR1C3 BMP1 DYRK2 C6orf62 GLO1 CLEC10A DCLK1 CACNA1D MBTPS1 DYNC1LI1 EGFR PDE4DIP EBP GAPDH

Down-regulated or lower (133):
MCTP1, CTNND1, CNTNAP1, ATP6V0A2, ATP5PF, APOOL, OLFML2B, ATP6V1D, TMEM242, ATG2B, CSGALNACT2, MTFR1, EGR1, TENT4A, COMT, CCNP, ATP2B4, CCDC170, TIMM17B, HES1, CSF1, CAPN2, DHRS9, DSG2, CCL19,
P4HA2, ANKRD10, CENPC, NPC1, NPY4R, GNAI1, ACSL5, HAUS6, ELAC2, DTNB, ASAP3, CDC42EP2, SLC29A1, PAICS, HFE, TGFBR2, POU2F2, CROCCP3, GAPVD1, TARBP1, PROS1, SGF29, MSH6, COLQ, DFFA,
CHCHD7, ABI2, GPX2, CLK4, GNA11, CCNH, ASGR2, AKR1C1, DNAJB5, ADGRF5, DAXX, AMH, EML3, CD163, WASHC5, FBXO11, ME2, DKC1, CRLF2, EEA1, NIBAN1, OXCT1, CRB1, AMZ2, CPNE1,
CABIN1, ZMYM2, SPTAN1, BMP1, B4GALT7, DGCR5, ALDOA, ITGB5, INTS3, ALDH4A1, CNR1, ABCA1, DRD3, CROCC, DYNC1LI2, LHFPL6, ELOA, VIPAS39, VAT1, EBNA1BP2, GART, BLCAP, FBN1, ZNF862, FKBP11,
CAPNS1, QTMAN, ABL1, CYP1A1, CR2, FANCC, SMNDC1, AGRN, EFCAB14, STXBP2, GDPD5, ATP7A, LINC01565, BAD, FCER1G, CTNNA1, DENR, HR44, CER1, ARHGAP1, KARS1, FERMT2, CLK2, FKBP4, GATA3,
BNC2, RRP8, PLCB3, COPB2, CTTN, ACTL8, GABRR2, ARFIP1
